CPC001 VCAP 6H-wortmannin-10.0
Homo sapiens, Enrichr library LINCS L1000 Chem Pert

Set type: genes differentially expressed after treatment with a drug or compound
Resource: https://clue.io/

Up-regulated or higher (28):
ABL1, AFM, AIMP2, APOA1, APOE, ARHGAP28, ARID5B, ASIC2, CA12, CBFA2T2, CCDC106, CCHCR1, CCNA2, CERS4, CHRDL1, CYP39A1, DSG2, FOXG1, JPT2, MYG1, NAXD, NOTCH1, PKIG, PKP3, PPIL2,
RAP1GAP, SYK, XBP1

Down-regulated or lower (16):
ANK2, CGA, CHMP6, CPNE6, DDX17, DTNB, HLA-DRA, HMOX1, IFT74, KIF18B, KLHL26, LPGAT1, NRIP3, PSMG1, SYNRG, TIMM9
